Organism: Homo sapiens
Source: Enrichr library Sciplex Drug Perturbation Signatures 2025
Set type: genes differentially expressed after treatment with a drug or compound
Resource: https://jaspar.elixir.no/

Up-regulated or higher (500):
AATF, ABCC1, ABHD12, ABHD3, ABI1, ABTB2, ABTB3, ACACA, ACLY, ACOX1, ACSL3, ACTN4, ADAM10, ADGRG6, ADIPOR2, AFDN, AFF4, AFG2A, AGAP1, AGPS, AGR2, AKR1B10, AKR1C1, AKR1C2, AKR1C3,
AKT3, ALDH3A1, ALDH3A2, ALG1, ANKRD11, ANTXR1, AP2S1, AP3B1, ARF1, ARHGDIA, ASCC3, ASF1B, ATAD2, ATIC, ATP13A1, ATP8B1, ATRN, ATXN2, AUH, AXL, B3GALNT2, B4GALT5, BAIAP2L1, BARD1, BAZ2A,
BCAR3, BCAS4, BCL9L, BICD1, BICRAL, BMPR1A, BRCA1, BRIP1, BTN3A3, CALR, CALU, CANX, CAPN2, CAPNS1, CARS1, CASK, CAVIN1, CCDC14, CCDC148, CCDC91, CD2AP, CD320, CD99L2, CDC123, CDH4,
CDK5RAP1, CELF1, CELSR1, CENPF, CENPI, CERS6, CFDP1, CHML, CLMP, CLPTM1, CLSPN, CLSTN1, CLTC, CLU, CMSS1, COL4A4, COL5A2, COPB1, COX10, CREB3L2, CSE1L, CSNK1D, CSRP1, CTNNA1, CTNNA2,
CYB5B, CYTH1, D2HGDH, DCBLD1, DDB1, DDX10, DDX17, DDX56, DDX6, DENND4A, DENND5B, DGKD, DHDDS, DHX36, DHX37, DIAPH1, DIP2B, DLC1, DLG1, DLGAP1, DNA2, DNAJC13, DNAJC3, DNAJC5, DNMBP,
DNMT1, DSPP, DSTN, DTL, DTX2, DTYMK, DYNC1H1, DYNC1LI1, EEF2, EGFR, EIF4G3, EIF5AL1, ENTPD5, EP400, EPB41, ERC2, ETFA, EVA1C, EXOSC5, FAM117B, FAM13B, FAM91A1, FILIP1, FKBP10, FKBP4,
FLNA, FLNB, FOXK1, FTL, FYCO1, G3BP2, GALNT15, GANAB, GAPDH, GCNT2, GLG1, GLYR1, GMDS, GNPDA1, GON4L, GPATCH2, GPC1, GPRC5A, GPS2, GRIPAP1, GTF2I, HACD2, HBS1L, HDDC2, HLCS,
HNRNPU, HSP90AA1, HSP90AB1, HSPA5, HSPA9, HSPBP1, HSPD1, HSPE1, HSPG2, IARS1, IDI1, IGFBP3, IMMP2L, IPO4, IRF2BP2, IRS1, ITGA2B, ITGA3, ITGB1, ITGB5, JOSD2, JPT1, KANSL1, KDM2A, KIF14,
KPNA1, KPNB1, KRT18, KRT7, KRT8, KRT81, LACTB2, LAMC1, LAMP2, LAPTM4B, LARP1, LARP4B, LEMD3, LETMD1, LNPEP, LPCAT3, LPIN1, LPP, LRRK2, LTBP1, LXN, MAGI3, MAML2, MAML3, MANBA,
MAP4K4, MAP7, MAPK1IP1L, MARCKS, MAVS, MBD5, MCM10, MCM6, MCMBP, MCU, MELK, MELTF, METTL23, METTL2A, MGST3, MLEC, MNAT1, MORC2, MPC2, MPG, MRPL42, MRPS18A, MRPS27, MRTFA, MSN,
MTF2, MTOR, MTR, MUC5AC, MYBL2, MYL6, MYO10, MYO1B, MYO1E, MYO9A, MYOF, NAA15, NAMPT, NAP1L1, NCAPD2, NCAPG2, NCKAP5, NCOA3, NCOA7, NECTIN3, NFIA, NONO, NOP2, NOTCH3, NPLOC4,
NQO1, NRCAM, NUDT5, NUFIP2, NUMA1, NUMB, NUP62, NXPE3, OLA1, OPA3, OPN3, PAIP2, PALLD, PAPPA, PAWR, PBX1, PCDH9, PCDHB11, PCM1, PCNA, PCNX1, PCYOX1, PDCD5, PDCD6IP, PDE4B,
PDE7B, PDS5B, PDXK, PDZD8, PEG10, PES1, PFKP, PGK1, PHACTR4, PHF20, PKM, PLCE1, PLEC, PLOD3, PLS3, PM20D1, PNN, PNPT1, POGZ, POLR2A, POLR2L, POLR3A, POTEF, POU2F1, PPFIA1,
PPIP5K1, PPP2R2A, PPP3CA, PPP4R3B, PRAG1, PREPL, PRG2, PRKAG1, PRKCE, PRR14L, PSMC1, PSMD14, PSMD7, PTGES2, PTGES3, PTGR1, PTGS2, PYGB, QKI, R3HDM2, RAB10, RAB8B, RACK1, RAN, RANGAP1,
RAP1B, RARS2, RBFOX2, RBM3, RBMS1, RBMX, RDX, RFWD3, RFX7, RHOQ, RICTOR, RNF43, RO60, ROCK1, RPH3AL, RPL13A, RPL27A, RPL30, RPL37A, RPL4, RPL5, RPL8, RPLP1, RPS2, RPS27A,
RPS6KC1, RPS8, RRM1, RTN3, S100A10, SACS, SBNO1, SCAP, SCD, SCPEP1, SDC1, SELENOI, SEM1, SERF2, SERPINA2, SF3B3, SFSWAP, SGCD, SH3PXD2B, SIL1, SIPA1L3, SLC11A2, SLC12A9, SLC25A3, SLC27A2,
SLC27A4, SLC29A1, SLC2A6, SLC30A9, SLC38A7, SLC44A1, SLC4A7, SLC7A2, SLC7A5, SLC7A7, SLIT3, SMAD6, SMC1A, SMG1, SMIM29, SMU1, SMYD3, SMYD4, SNRPB, SNX1, SNX5, SPIDR, SPOPL, SPTBN1, SRC,
SRRM1, SSH1, SSH2, STAMBP, STOM, SUFU, SUPT16H, SYT1, TAF6, TAGLN2, TANGO6, TASP1, TBC1D16, TBC1D4, TBC1D5, TBC1D8, TBCE, TFCP2, TFPI2, TGFB2, TKT, TLE5, TLN2, TM4SF1, TMBIM6,
TMCC1, TMEM120B, TMEM41A, TMPO, TMX4, TNFAIP8, TNS4, TOB1, TOMM20, TOP2A, TOP3A, TOP6BL, TOR1AIP2, TPI1, TRAM1, TRAM2, TRIM44, TSC22D2, TTLL10, TUBB4B, UBE2E2, UBE2G1, UBE2N, UBE3C, UBR5,
UCK2, UEVLD, USP9X, VCPIP1, VKORC1L1, VPS72, VRK1, VRK2, WDHD1, WNK1, WWC1, WWTR1, XPO1, XRCC4, YME1L1, YTHDF2, YWHAG, YWHAH, ZCCHC7, ZDHHC20, ZFR, ZHX2, ZNF106, ZNF251, ZZZ3

Down-regulated or lower (500):
AARS1, ABCC2, ABCC3, ABCC4, ABHD2, ABLIM1, ACTR2, ACYP2, AFF1, AHI1, AKAP10, AKAP12, AKAP13, ALCAM, ALDH1A1, AMIGO2, ANAPC5, ANKRD44, ANLN, ANXA11, AOPEP, AP2A2, APBB2, APP, APPBP2,
ARFGEF1, ARHGAP12, ARHGAP18, ARHGAP26, ARHGAP5, ARHGEF28, ARID1B, ARID2, ARID4B, ARIH1, ARL15, ARMH3, ARPP19, ARRB1, ASAP1, ATP2B1, ATP6V0A1, ATXN1, ATXN7L1, AVL9, BAX, BCAS3, BHLHE40, BICC1, BIRC6,
BMPR1B, BMPR2, BTBD7, BTBD9, CACNA1D, CACNA2D1, CALCOCO2, CALD1, CAMKMT, CCDC138, CCDC88A, CCNY, CDC25C, CDC42SE2, CDK12, CDK19, CDR2, CENPB, CEP350, CEP95, CFH, CFLAR, CHFR, CHGB, CHST11,
CKAP5, CLDN2, CLIP2, CLIP4, CMIP, CMTM4, CNOT10, CNTN1, CNTNAP3B, COG7, COL27A1, COLGALT1, COMMD10, COX4I1, CP, CPLX2, CRK, CRLS1, CSGALNACT1, CSNK1G3, CSNK2A2, CSTPP1, CTPS2, CTSD, CTTN,
CUEDC1, CYP24A1, CYRIB, DAPK1, DCAF10, DCAKD, DCBLD2, DDTL, DGKH, DIAPH3, DLG5, DPP8, DPY19L1, DRC8, DSCAM, DUSP16, ECPAS, EDARADD, EFL1, EFNA5, EHBP1, EIPR1, EML4, ENAH, ENOX2,
EPB41L1, EPB41L5, EPHX1, EPS8, ERBIN, ERRFI1, ETHE1, ETNK1, EXOC6, EXOC6B, FAF2, FAM13A, FAM168A, FAM168B, FAM222B, FANCA, FBXL17, FBXL2, FBXL20, FBXO22, FBXO42, FBXW11, FCGBP, FGD4, FGD6,
FGG, FHIT, FMNL2, FNDC3B, FOXN2, FOXP1, FPGS, FTH1, FTO, FUCA2, GABRB3, GCLC, GCLM, GGA2, GIGYF2, GLIS3, GOLPH3L, GORASP2, GPATCH8, GPBP1L1, GPC6, GPCPD1, GPRC5C, GPRIN3, GRB2,
H3-3B, HDAC8, HDLBP, HECTD4, HECW1, HERC1, HGD, HIBADH, HIP1, HNRNPUL1, HOMER2, HOOK3, HSDL2, HSPB1, IGBP1, IGF1R, IGF2BP2, IGF2BP3, IGFBP4, IL6ST, IMMT, INTS8, INVS, IPO9, IRF3,
ITCH, JADE1, JAK1, JMJD1C, KARS1, KCNT2, KDM3B, KIAA1958, KIDINS220, KIF13B, KIF18B, KLHL5, KMT2A, KMT2C, KMT5B, LARP4, LDHA, LDLRAD3, LIMD1, LIN52, LLGL2, LMTK2, LPGAT1, LRMDA, LRP11,
LRP6, LRRFIP1, LRRK1, LSM14A, LUC7L3, MACROD2, MAGT1, MAP4K3, MAPK1, MAPK8, MAPKAP1, MAPKAPK5, MBNL1, MBTD1, MCM9, MDM2, MECP2, MED13L, MED15, MEGF8, METAP2, MGLL, MIER1, MKI67, MLLT10,
MLPH, MND1, MORF4L1, MRTFB, MTUS1, MUC5B, MVP, MYCBP2, MYH10, NCKAP1, NCOA2, NDUFA10, NEDD4, NF1, NFAT5, NFE2L2, NFIB, NIPSNAP1, NLN, NPAS2, NPRL3, NR1D2, NR2C1, NR3C1, NRDC,
NRP1, NSD2, NT5C2, NUP153, OFD1, OGA, OGDH, OPHN1, ORC3, OSBPL10, OXSR1, P4HA1, P4HB, PABPC1, PBRM1, PCCA, PCED1B, PCSK7, PDE10A, PDE7A, PDE8A, PDE8B, PDPR, PDSS2, PDXDC1,
PEAK1, PER2, PFN1, PHACTR2, PHB2, PHF21A, PHGDH, PHKA2, PIK3C2A, PKN2, PLCB1, PLD3, PLD5, PLIN3, PLIN4, PLOD2, PMS1, POM121C, PPA2, PPP1CB, PPP1R12A, PPP3CC, PPP4R1, PPP6R3, PRC1,
PRKCA, PRKCI, PRKRIP1, PROC, PROSER3, PRTG, PSME3IP1, PTK2, PTP4A1, PTP4A2, PTPN4, PTPRK, PTPRS, PUM1, RAB3GAP2, RAB40C, RAB6A, RABL6, RAD18, RBM14-RBM4, RBM23, RBM39, RBM6, RBMS2, RC3H1,
RGS17, RGS3, RHBDD1, RHPN2, RMND5A, RNASE3, RNASEH1, RNF149, RNF19A, RNF216, RNF217, RNF34, RORA, RPL11, RPL14, RPL28, RPL32, RPLP0, RPS14, RPS18, RPS19, RPS21, RPS6KA3, RPS7, RPSA,
RPTOR, RSF1, RUFY1, S100A4, S100A6, SAMD5, SBF2, SCAF11, SCRN1, SERINC5, SETBP1, SFXN5, SH3KBP1, SHANK2, SIK3, SKIL, SKP1, SLC12A2, SLC16A5, SLC20A2, SLC22A23, SLC25A43, SLC2A13, SLC35F3, SLTM,
SMAD2, SMAD3, SMC4, SMG6, SNRNP200, SNRNP70, SNX14, SNX9, SOS2, SPAG9, SPATS2, SPECC1, SPPL3, SQSTM1, SREBF2, SREK1, SRGAP1, SSR1, STAT3, STK24, STK38, STXBP4, STXBP5, SUZ12, SVIL,
SYNJ2, TAF2, TASOR, TATDN1, TBL1XR1, TCF12, TCF7L2, TENT4B, TFG, TFPI, TGIF1, THADA, THEM4, THOC2, THRB, THSD4, THSD7A, TJP1, TMEM192, TMEM245, TMEM248, TMOD3, TMSB10, TMTC2, TNFRSF10B,
TNS3, TOMM40, TPR, TRAPPC10, TRAPPC9, TRIO, TRPC1, TSEN2, TTC28, TTC39B, TUBD1, TUBGCP5, TUG1, TUT4, TXNDC11, TXNRD1, UBE2R2, UBR4, UNC13B, USP25, USP3, USP32, USP36, USP53, VEZT,
VOPP1, VPS13A, VPS53, VPS54, VRK3, VSIG10, VTI1A, VWA8, WDR33, WRN, WWOX, XPR1, YAP1, YY1AP1, ZBTB20, ZC3H13, ZC3H7A, ZC3HAV1, ZDHHC21, ZFAND3, ZFYVE9, ZNF618, ZNF652, ZSWIM6, ZSWIM7

Gene set: A549 TUCIDINOSTAT 10NM 24H
